Gene list: AD-18-VX25_10uM
Species: Homo sapiens
Database: Harmonizome dataset NIBR DRUG-seq U2OS MoA Box Gene Expression Profiles
Description: Dose=10uM, Arecoline, Muscarinic Receptor Agonists;Potassium Channel Subfamily K Member 18 (TRESK KCNK18) Blockers targeting CHRM1, CHRM2, CHRM3, CHRM4, CHRM5, KCNK18 (Novartis, 2230)
Link: https://pubchem.ncbi.nlm.nih.gov/compound/2230
Set type: drug perturbation
Association: gene-drug perturbation associations by differential expression of gene following drug perturbation
Measurement: gene expression by RNA-seq

Increased expression (2):
NME1, RPLP2

Decreased expression (2):
TOP2B PARP12
